# BRD-K05015930

Organism: Homo sapiens
Source: Harmonizome dataset LINCS L1000 CMAP Chemical Perturbation Consensus Signatures
Set type: small molecule perturbation
Association: gene-small molecule associations by differential expression of gene following small molecule perturbation
Measurement: gene expression by L1000 assay

Increased expression (179):
IER3 ALDH3A1 SGSM2 GRK4 SHC3 SLC4A7 PCIF1 IFNGR2 CCL1 SMYD5 PPP1R13L ARAP3 TP53 GPRC5A TTC9 PDGFA NCF2 HKDC1 BCKDK ABCC1 SULT1C2 WDR43 C1orf56 IGF1R PFAS
OXTR NEAT1 PGAP6 PODNL1 ABCA4 ARF6 TRIB1 CLDN18 S100A2 ARID5B SH2B2 ADSS2 LHX2 RGS17 SH3GLB2 IL9 PTGER1 LINC01565 MZF1 SPPL2B CATSPERZ PES1 DBNDD1 MAP3K9 SPTBN2
TPRA1 ADAM17 HMGA1 CDH18 ZNF160 SBNO2 TGFB1 NINJ1 PLK3 SLC12A6 SORBS3 NOC4L SH3TC1 ENTPD6 VPS37B TCF7 FRAS1 ATP8B1 ZNF208 PMS2P5 GOLPH3 DEAF1 BMP4 MAP2 FSTL3
FOXD1 SLC7A1 NRCAM GRIA3 CLIC3 MMP24 AP1G2 RAB3D POMT2 EXT1 OSBPL7 DKK4 FASN ECE1 TLK1 ARHGEF11 SIM2 ERN2 RSPH6A SLC7A11 TMEM268 PDXK MYBBP1A NAA80 FBXL18
ANKRD1 JADE2 DIO2 SNCB IRAK1 TBR1 MALL SGCE FHIP2B PIK3R5 PIDD1 PKM ALPK1 RIN3 TAGLN2 CEP68 CDC42SE1 BMAL2 CLCN7 TAOK1 LAMA5 PEA15 BDNF MED12 PTPA
SFN PLEC DPYSL2 SPI1 SLC4A2 CSNK1D STRN4 TMEM185B TAF1C ADAM11 TRIM16 POLR3C HDHD3 AGFG1 CRIM1 TSEN2 PLA2G6 TTLL12 DNAJB12 PLXNB1 UBE2E1 FUT3 TNPO1 FFAR2 ACTMAP
CEMIP VAC14 PCDHB1 HTR1A PLEKHG6 YWHAE SPMAP2 YWHAZ MICALL1 EEF1D TANC2 SCN8A LTB4R HAUS2 HGS KCNN4 CR2 ZBTB32 PLEKHA6 ATP9B KRT8 SH3GL1 GSDME IDUA EFNA3
BHLHE40 FOXRED2 RIPOR1 LZTS3

Decreased expression (194):
TERF2IP, ZFP36L2, NDUFS3, ANAPC5, PSMD3, VCPIP1, MFAP1, ARHGAP19, EXT2, CEP104, LSM1, HEXIM1, GNA11, KIF20A, GRAMD1C, IFT20, TENT5C, ATP5F1B, DDHD2, SERPING1, NDUFA1, AIFM1, BTN2A2, RIC8B, TOP2A,
MTO1, POLR2C, TMEM41B, RIOK2, BBS9, COL15A1, PSMD9, ARL3, CCDC15, NFS1, DRC9, NDC80, POLB, CLN5, FAM8A1, NDN, COX17, CTR9, NR1H3, PLPBP, ITM2C, SDS, YOD1, CDCA8, IK,
GZMK, PIK3R4, CXCL9, KLHDC10, ASH2L, RFC4, PSMC2, ATG4A, BAG4, CDC6, COX7A2L, MRPL40, NEMP1, GOLGA7, SNIP1, PRDM4, NSD3, ERLIN1, ECI2, ICMT, MEOX1, SLC35B1, ERCC6L, SLAMF8, IP6K2,
CENPC, OSBP, OLFML2B, GTF2B, ARHGAP25, NOL11, SUMO1, RAG1, RSRP1, XCL1, TPMT, CUL2, FNTA, KLRK1, ERCC5, GLT8D2, DEPDC1, PSMD12, STIL, WRAP73, SMG8, SACM1L, GYPE, GRHPR, A2M,
CRKL, SNRNP25, RINT1, ZW10, BRD8, EML1, BPGM, EMILIN1, USP47, COX8A, GABARAPL2, CHUK, NLGN4X, RNF34, FXR2, RHCE, MXRA5, GZMA, FASLG, GPR6, MRPL16, ANKHD1, HPF1, MGST3, AOC4P,
MFAP3, KATNA1, CREG1, MPHOSPH10, CLEC11A, RACGAP1, LANCL1, IAPP, PTTG3P, PLSCR1, SRP54, PTTG1, CDH1, NASP, CTSK, UFD1, CDC23, COPB1, FAXDC2, FUBP1, TOMM70, TMCC2, CCL8, KIF4A, PPFIA1,
POLR2H, KIFC1, EIF2B1, CEACAM1, CUZD1, PTPN22, GCG, TWF1, DHX29, ERLIN2, SLC35A1, GALNS, RFC5, STMN1, VPS8, CD2, NCAPG2, CDC40, RFC1, KIF5B, CASP9, TBC1D2B, ELF2, AOAH, SNX6,
MON1B, TSG101, ATP5IF1, ZNF175, USP8, BUD31, PRR5L, MYCL, KHDC4, PRRC1, POLR2G, UFL1, GALNT11, WNT2, CXCL10, SAXO6, BNIP3, GPR153, ECHDC2
